# Diphemanil

Organism: Homo sapiens
Source: Enrichr library LINCS L1000 Chem Pert Consensus Sigs
Set type: genes differentially expressed after treatment with a drug or compound
Resource: https://maayanlab.cloud/sigcom-lincs/#/Download

Up-regulated or higher (246):
RAMP1, SRGN, ANXA10, SULT1C2, SCRG1, RUVBL1, DYNLT1, CLU, ELOVL5, AXL, PTGES3, G3BP1, MTCL1, OPHN1, RAB8B, TM4SF4, MAGEA3, SOX9, EREG, TEX30, PDGFC, ITIH2, FBN2, UBE2C, DOCK4,
VAT1, NXT1, SPRR3, PLPP3, SERPINA6, FN1, PAQR4, MAB21L2, ATP5PD, PRDX1, TTI1, CRIM1, IL17RB, ZNF721, VPREB1, ERAP1, BLM, APOC2, GLDC, DEPP1, CYP3A5, PBX1, SNX5, HHEX, CASP2,
GC, ERGIC3, RGS20, MAL, C7, SDC4, ALB, AKAP12, VIM, FOXF1, C3AR1, SMS, RIN2, ADIRF, CPNE1, TM4SF1, IGHMBP2, TRIM13, SMCO4, CETN3, AHSG, CAV2, EIF3G, SLC35E3, NANOG,
JPT1, ELK3, PLEKHF2, PLA2G2D, MAGEA12, SCAND1, SPA17, HSPA8, CAV1, DHRS2, IGFBP1, EVI2A, FRZB, BHMT, GSTA1, TNFRSF11B, PPP1CC, BDNF, ANPEP, TMT1A, PRPS2, AKAP1, SGCE, PRIM1, PPP1R3C,
HNMT, PRPSAP1, SYNM, MAGEA6, NEIL3, ZCCHC14, AFP, RANBP1, WEE1, ADAM19, RBX1, RTCB, GATM, MDK, SLC3A1, CHN1, GINS2, SEMA6A, DNAJA3, GSDME, SNRPD3, CTSZ, TES, APOC3, SLC4A7,
ACOT9, GINS1, HAND1, PBX3, MYBL1, HSBP1, SUSD5, PRRG1, IGLL1, LRIG1, LGALS3BP, CYREN, POLA1, WWTR1, TXNDC9, CDC20, DLK1, EIF2S2, STC2, KRT23, TKTL1, MMD, CDKN2C, TMEM255A, EZR,
VCAM1, BICC1, CCT2, SIGLEC15, APOB, PPFIBP2, FXYD2, WBP1L, FXYD6, TNFAIP8, ITIH3, EPN2, WDR45B, BEX1, MATN2, SPART, PXDN, HELLS, PNMA2, SPC25, TOX, CANT1, IER3, TBXA2R, DOK5,
BST2, TUBB, DKK1, CALR, SEPHS1, GLIPR1, EIF6, SORBS3, TRIM38, ARHGAP29, SNRPB, KHDRBS3, CHEK2, PCNA, SCARA3, EIF2S3, NAV3, CHST15, LPAR1, HMGB2, MAPRE1, THBS1, TAF5, MYL9, XPNPEP1,
SERPINE2, ZNF207, DDR2, PAH, SERINC5, DCTPP1, VPREB3, HMGA1, PMP2, NT5E, FAM107A, CDC45, VPS35, NMI, DEFB1, EFEMP1, RAB13, RPA3, BANF1, CSRP2, SLC27A3, WASHC4, TFRC, MAT2B, DYNLRB1,
TFAP2A, IKBKE, SCML2, SMURF2, GPRC5B, EPHA3, MELK, ACTG2, C1QL1, THAP11, ZNF160, CDCA4, ADD3, TPST1, ZSCAN18, STK32B, SAMD4A, CRCT1, SRC, APOA2, C3

Down-regulated or lower (247):
AACS, ACSL1, ACYP2, ADAM28, ADGRF5, ADIPOR1, AGR2, AGTPBP1, AHSP, AKR1C1, AKR1C2, ALAD, ALAS2, ALDH3A1, AMMECR1, ANGPT1, ANXA6, AOPEP, ASNS, ASS1, ATF3, ATP2B1, ATP6AP1, ATP8A1, ATXN1,
AUP1, BAG3, BASP1, BCL3, BCL6, BID, BRD4, BSCL2, BSPRY, BTG2, C1QTNF3, C5AR1, CA12, CA4, CALB1, CCL5, CCNB1, CCND2, CD14, CD36, CD55, CD8A, CD93, CDC25B, CDK19,
CEACAM7, CEBPZ, CHST2, CIAPIN1, CLTB, COBLL1, COL4A5, COL5A2, COL9A2, COPS7A, CPA3, CPE, CRABP2, CSAD, CTSH, CXCL12, CXCL3, DACH1, DENND1B, DEPTOR, DHCR7, DLC1, DNAJB2, DNAJC12, DNAJC7,
DUOX2, ECHDC2, ECPAS, EDNRA, EGFL6, EGR2, ELP1, EML3, EPB41L4B, ERMP1, ESR1, FABP4, FAM50A, FBXL12, FBXW7, FCER1A, FCGR2A, FCN1, FGR, FLRT3, FOSL2, FYB1, G6PD, GABARAPL1, GNAS,
GNLY, GOLT1B, GSE1, GZMB, HBB, HBD, HLA-DQA1, HSPA6, IFI30, IFI44, IFITM1, IGFBP6, IL32, IMPA2, INHBA, INPPL1, IPCEF1, IRAK1, ITGB7, ITK, JCHAIN, KCND3, KLF4, LAMB3, LAMP3,
LCN2, LCP1, LGALS8, LPCAT1, LPIN1, LSM5, LSS, LXN, MAP3K5, MAP7, MBOAT7, MICAL2, MIS18BP1, MKNK2, MLF2, MLPH, MMP3, MMP7, MSL1, MSRB2, MYH3, MYO1F, NAMPT, NCF2, NEBL,
NEFM, NELL2, NFATC3, NOTCH3, NR3C1, NRGN, NRP1, NSMF, NUAK1, NVL, OBSL1, OSR2, PAK1, PATJ, PCP4, PDZK1IP1, PF4, PGGHG, PIEZO1, PIK3C2B, PIP5K1B, PLA2G2A, PLCB1, PLXNC1, PNKP,
POMZP3, PON3, POSTN, PPBP, PPM1H, PPP4R3A, PRDX2, PRF1, PSMD3, PTGS2, PTPN22, QPCT, RAD23A, RAD23B, RASA4, RETREG1, RFX5, RHBDF1, RHOBTB3, RMND5A, RNASE2, RNF144A, RNF7, RORA, RPH3AL,
RPS4Y1, S100A10, S100A8, S100A9, SCG5, SCNN1A, SELENBP1, SFTPA2, SFTPB, SIDT1, SIK1, SIRT3, SLC1A1, SLC39A6, SLC39A8, SLC5A6, SLC6A14, SLC7A5, SMIM7, SPATA20, SPOCK2, SPTSSA, STUB1, TARP, TCIM,
TCN1, TENT5A, TESC, TFF1, TGFBI, THBD, THOC2, TM7SF2, TNFRSF17, TNNC1, TNNT1, TPBG, TPD52L1, TSPAN13, UBA5, UCHL1, VAMP1, VCAN, VCPKMT, WIPI1, YBX3, ZNF467
